# CPC018 ASC 24H-nsc 3852-10.0

Organism: Homo sapiens
Source: Enrichr library LINCS L1000 Chem Pert
Set type: genes differentially expressed after treatment with a drug or compound
Resource: https://clue.io/

Up-regulated or higher (55):
- ALDOB (aldolase, fructose-bisphosphate B)
- ANXA2P1 (annexin A2 pseudogene 1)
- APOE (apolipoprotein E)
- ARHGAP25 (Rho GTPase activating protein 25)
- ARHGEF6 (Rac/Cdc42 guanine nucleotide exchange factor 6)
- ARID1A (AT-rich interaction domain 1A)
- ARID4B (AT-rich interaction domain 4B)
- BAP1 (BRCA1 associated deubiquitinase 1)
- BEX4 (brain expressed X-linked 4)
- BMP15 (bone morphogenetic protein 15)
- BMP7 (bone morphogenetic protein 7)
- C11ORF48
- CCND1 (cyclin D1)
- CCND3 (cyclin D3)
- CDHR1 (cadherin related family member 1)
- CHD1L (chromodomain helicase DNA binding protein 1 like)
- CHMP6 (charged multivesicular body protein 6)
- CST8 (cystatin 8)
- CYP2R1 (cytochrome P450 family 2 subfamily R member 1)
- DHRS2 (dehydrogenase/reductase 2)
- DKK3 (dickkopf Wnt signaling pathway inhibitor 3)
- DR1 (down-regulator of transcription 1)
- DVL1 (dishevelled segment polarity protein 1)
- ENDOU (endonuclease, poly(U) specific)
- EPHB2 (EPH receptor B2)
- ERLIN1 (ER lipid raft associated 1)
- FCGR2C (Fc gamma receptor IIc (gene/pseudogene))
- FGA (fibrinogen alpha chain)
- FNBP1 (formin binding protein 1)
- GAPDH (glyceraldehyde-3-phosphate dehydrogenase)
- GYS1 (glycogen synthase 1)
- HDGFL3 (HDGF like 3)
- HSPH1 (heat shock protein family H (Hsp110) member 1)
- IQGAP1 (IQ motif containing GTPase activating protein 1)
- IRS4 (insulin receptor substrate 4)
- ITGA4 (integrin subunit alpha 4)
- MELK (maternal embryonic leucine zipper kinase)
- NRG1 (neuregulin 1)
- OARD1 (O-acyl-ADP-ribose deacylase 1)
- POLR1HASP (POLR1H antisense, pseudogene)
- PRNP (prion protein (Kanno blood group))
- PTK2B (protein tyrosine kinase 2 beta)
- RAB11FIP2 (RAB11 family interacting protein 2)
- RFC2 (replication factor C subunit 2)
- SLC35F6 (solute carrier family 35 member F6)
- SMC1A (structural maintenance of chromosomes 1A)
- TFAP2A (transcription factor AP-2 alpha)
- TMEM161A (transmembrane protein 161A)
- ZNF839 (zinc finger protein 839)
- ZNF84 (zinc finger protein 84)
- ZNHIT1 (zinc finger HIT-type containing 1)
- ZNRF4 (zinc and ring finger 4)
- ZP2 (zona pellucida glycoprotein 2)
- ZPBP (zona pellucida binding protein)
- ZRSR2 (zinc finger CCCH-type, RNA binding motif and serine/arginine rich 2)

Down-regulated or lower (122):
- PECR (peroxisomal trans-2-enoyl-CoA reductase)
- AAGAB (alpha and gamma adaptin binding protein)
- CD69 (CD69 molecule)
- CCL17 (C-C motif chemokine ligand 17)
- CYP1A1 (cytochrome P450 family 1 subfamily A member 1)
- CPNE6 (copine 6)
- ZWILCH (zwilch kinetochore protein)
- NAXD (NAD(P)HX dehydratase)
- PLSCR1 (phospholipid scramblase 1)
- ATXN2 (ataxin 2)
- PSTPIP1 (proline-serine-threonine phosphatase interacting protein 1)
- AKAP6 (A-kinase anchoring protein 6)
- NRTN (neurturin)
- BBLN (bublin coiled coil protein)
- FMO2 (flavin containing dimethylaniline monoxygenase 2)
- SPP1 (secreted phosphoprotein 1)
- POLB (DNA polymerase beta)
- DCTN1 (dynactin subunit 1)
- ANK2 (ankyrin 2)
- CCDC25 (coiled-coil domain containing 25)
- ABCF3 (ATP binding cassette subfamily F member 3)
- CCL18 (C-C motif chemokine ligand 18)
- IHH (Indian hedgehog signaling molecule)
- CIAPIN1 (cytokine induced apoptosis inhibitor 1)
- BUB1 (BUB1 mitotic checkpoint serine/threonine kinase)
- MLEC (malectin)
- PPP1CA (protein phosphatase 1 catalytic subunit alpha)
- CDK2 (cyclin dependent kinase 2)
- HGF (hepatocyte growth factor)
- CFLAR (CASP8 and FADD like apoptosis regulator)
- CTTN (cortactin)
- EIF5B (eukaryotic translation initiation factor 5B)
- GFAP (glial fibrillary acidic protein)
- CACYBP (calcyclin binding protein)
- ZXDC (ZXD family zinc finger C)
- ENOX2 (ecto-NOX disulfide-thiol exchanger 2)
- CR2 (complement C3d receptor 2)
- CIZ1 (CDKN1A interacting zinc finger protein 1)
- BMP3 (bone morphogenetic protein 3)
- JADE2 (jade family PHD finger 2)
- C11orf71 (chromosome 11 open reading frame 71)
- WDR83OS (WD repeat domain 83 opposite strand)
- EPRS1 (glutamyl-prolyl-tRNA synthetase 1)
- BFAR (bifunctional apoptosis regulator)
- NOTCH1 (notch receptor 1)
- TIMM17B (translocase of inner mitochondrial membrane 17B)
- GLRX5 (glutaredoxin 5)
- PPP1R7 (protein phosphatase 1 regulatory subunit 7)
- KYAT3 (kynurenine aminotransferase 3)
- PIK3R3 (phosphoinositide-3-kinase regulatory subunit 3)
- PKLR (pyruvate kinase L/R)
- CDC20 (cell division cycle 20)
- LRRC41 (leucine rich repeat containing 41)
- PAK4 (p21 (RAC1) activated kinase 4)
- NTRK2 (neurotrophic receptor tyrosine kinase 2)
- CDKN2D (cyclin dependent kinase inhibitor 2D)
- EPM2A (EPM2A glucan phosphatase, laforin)
- JMJD7 (jumonji domain containing 7)
- ATP9A (ATPase phospholipid transporting 9A)
- APRT (adenine phosphoribosyltransferase)
- CCL8 (C-C motif chemokine ligand 8)
- LOC100287387 (uncharacterized LOC100287387)
- DLEC1 (DLEC1 cilia and flagella associated protein)
- AKAP17A (A-kinase anchoring protein 17A)
- FLJ42627 (uncharacterized LOC645644)
- CDKL3 (cyclin dependent kinase like 3)
- NEU2 (neuraminidase 2)
- CLTA (clathrin light chain A)
- AHCYL2 (adenosylhomocysteinase like 2)
- CLEC5A (C-type lectin domain containing 5A)
- NRF1 (nuclear respiratory factor 1)
- ASCC3 (activating signal cointegrator 1 complex subunit 3)
- C14orf93 (chromosome 14 open reading frame 93)
- ICAM3 (intercellular adhesion molecule 3)
- AKT1 (AKT serine/threonine kinase 1)
- ADAMTS6 (ADAM metallopeptidase with thrombospondin type 1 motif 6)
- BAD (BCL2 associated agonist of cell death)
- GHR (growth hormone receptor)
- MFSD1 (major facilitator superfamily domain containing 1)
- DCK (deoxycytidine kinase)
- ABCC6 (ATP binding cassette subfamily C member 6)
- CHRNG (cholinergic receptor nicotinic gamma subunit)
- ALOX5AP (arachidonate 5-lipoxygenase activating protein)
- FPR2 (formyl peptide receptor 2)
- MYL9 (myosin light chain 9)
- KIF22 (kinesin family member 22)
- CHL1 (cell adhesion molecule L1 like)
- FDPS (farnesyl diphosphate synthase)
- HPCAL4 (hippocalcin like 4)
- CHMP3 (charged multivesicular body protein 3)
- CD14 (CD14 molecule)
- VENTXP1 (VENT homeobox pseudogene 1)
- ZNF821 (zinc finger protein 821)
- WIPI1 (WD repeat domain, phosphoinositide interacting 1)
- CDC14B (cell division cycle 14B)
- ADRB3 (adrenoceptor beta 3)
- NRIP1 (nuclear receptor interacting protein 1)
- ADAM20 (ADAM metallopeptidase domain 20)
- C2CD2 (C2 calcium dependent domain containing 2)
- IKBKE (inhibitor of nuclear factor kappa B kinase subunit epsilon)
- ART3 (ADP-ribosyltransferase 3 (inactive))
- BBS10 (Bardet-Biedl syndrome 10)
- GJB5 (gap junction protein beta 5)
- ZXDB (zinc finger X-linked duplicated B)
- MSH6 (mutS homolog 6)
- RAB27A (RAB27A, member RAS oncogene family)
- ASAP3 (ArfGAP with SH3 domain, ankyrin repeat and PH domain 3)
- CCZ1 (CCZ1 vacuolar protein trafficking and biogenesis associated)
- CALD1 (caldesmon 1)
- ADAR (adenosine deaminase RNA specific)
- ADRB2 (adrenoceptor beta 2)
- DNAJC6 (DnaJ heat shock protein family (Hsp40) member C6)
- CHN1 (chimerin 1)
- ELAVL4 (ELAV like RNA binding protein 4)
- HAUS7 (HAUS augmin like complex subunit 7)
- HOXA6 (homeobox A6)
- DRD1 (dopamine receptor D1)
- DNAJC9 (DnaJ heat shock protein family (Hsp40) member C9)
- LSR (lipolysis stimulated lipoprotein receptor)
- CDK2AP1 (cyclin dependent kinase 2 associated protein 1)
- NR2F6 (nuclear receptor subfamily 2 group F member 6)
- NRSN2 (neurensin 2)
